Gene list: GSE138252 NoFib-vs-AtrialFib Hs RAtrium
Species: Homo sapiens
Database: Enrichr library Diabetes Perturbations GEO 2022
Study: GSE138252
Set type: genes differentially expressed in disease samples or models against controls
Resource: https://appyters.maayanlab.cloud/#/Gene_Expression_T2D_Signatures

Up-regulated or higher (204):
NDUFB11, LDHB, CDO1, FCGR3A, ALCAM, SOD1, RPL35, TPPP3, S100A9, CHCHD10, VAMP5, CD14, NAA38, IRX3, MFAP4, HTRA3, GAPDH, ECSCR, HMGCS2, CCDC167, ALKBH7, NDUFAB1, ALDH1A1, NHERF2, SYNJ2BP-COX16,
ALDOA, AIF1, IFITM1, COX7A2, PRDX5, LAPTM4A, TCAP, ENG, COX6A2, EEF1A1, CKB, C1QA, NDUFAF3, MRPL41, CKM, NPPA, POSTN, AURKAIP1, GPX3, S100A4, TPI1, TYROBP, RPS28, RPL41, IGFBP5,
MRPL54, RNASE1, RIMBP3B, ITLN1, CPE, BEX3, PMVK, IGFBP7, GABARAP, LUM, TCEAL9, CETN2, LENG1, TM4SF1, IGFBP6, HSD17B8, SERPINI2, RPL7, S100A6, CXCL1, BCHE, GTF3C6, DHRS7C, LYVE1, GAS1,
COX5A, RANGRF, TRAPPC6A, TMEM35B, TEX101, COX7A1, ATP6V0C, PRDX1, TMEM141, ID1, CFD, CD63, MYL7, SPP1, BEX2, UBB, MB, PTGDS, RAMP1, C7, RPS4X, PSMB8, SH3BGRL, COX6B1, ARL4D,
RPL39, NDUFB3, DNAJC25-GNG10, FCGBP, TIMP1, UQCR10, TRAPPC1, S100A8, PPP1CB, HSPB2, SFRP5, NDN, SMCO1, SLPI, MIF, RPL36AL, SLN, ADIRF, OVCA2, DBI, RPL3, CHCHD2, C1QC, KIAA0408, SCARA5,
ID3, SERPING1, RPLP2, CRIP1, CYGB, NDUFA8, RPS27, NDUFB9, POLR2L, ALKBH5, DAD1, ALDOC, TC2N, ECHS1, NDUFA13, PLA2G2A, TCEAL8, DDAH2, PI16, PGAM2, UQCRQ, G0S2, MYL12B, C1QB, PTGES3L-AARSD1,
ROMO1, POLR2I, ITM2A, NDUFA6, VAMP8, PEBP4, BTF3, PRDX2, PRG4, MARCO, FBLN2, NDUFA1, TMSB10, COXFA4, PRDX4, HLA-DRB3, POMP, HTATSF1, IFITM3, FMO2, CALHM2, GIMAP7, BCAP31, UQCR11, DCTPP1,
POTEJ, CD9, TSPAN7, FUOM, SCGN, COX6C, GOLGA6L1, GPX4, SNX3, F13A1, TWF2, FIS1, RAMP2, PEBP1, GPX1, TMSB4X, TIMM13, LDOC1, NDUFS5, MRPL51, HLA-B, MUSTN1, S100A10, HLA-DPA1, COX7C,
RPL36, LGALS1, RIMBP3C, BMP10
